# ethanol DB00898 human GSE3846 sample 2738

Organism: Homo sapiens
Source: Enrichr library Drug Perturbations from GEO
Set type: genes differentially expressed after treatment with a drug or compound
Resource: http://www.ncbi.nlm.nih.gov/geo/

Up-regulated or higher (335):
POP5, IFIT3, KCNK10, CCDC47, ZNF611, MMP9, DGAT1, CLEC10A, ANTKMT, CSF2RB, ATP6V0B, CXCR2, MYL2, DCP2, IFI44, ECHDC1, ALPK1, RSAD2, PFKFB3, PLAAT4, IER3, NFAT5, CREB5, IER2, CHSY1,
C9orf78, MGAM, SPATA2L, RAB40AL, RNF125, RNF24, IGHG2, INPP5F, ELAPOR1, PLAAT3, FCGR2A, PTPRE, HIPK1, SPAG9, TAGLN3, HNRNPH2, ITGAX, NIBAN1, TNFAIP6, NPTN, GK, ARID4A, SQOR, THG1L, ZNF44,
CCR1, PRR11, MYH13, IQGAP1, IL18RAP, KCNE5, HSPA6, KPNB1, CBX1, XAF1, SLC16A6, ZBP1, ATP8B1, DIAPH3, S100A12, PGS1, H2AC19, UBA3, PRF1, PPY2P, TASL, TNFRSF1B, SLC2A3, HLX, SRGAP2,
GALE, MORC3, SERPING1, TLE3, SLC26A10P, ATXN1, MARCHF7, PPP4R1, NR2C2, MEP1A, ZC3H4, ACKR2, RLF, HCAR3, DAPP1, MT2A, TNFSF10, FOXO3, GZMB, HIF1A, E2F3, MFSD11, PTPRS, OR7E19P, DNAJC3,
TYMP, IL1R2, MBTD1, CDC42EP3, SP110, PTENP1, LARS1, HS6ST1, ZNF721, ZNF667, TBL1X, BASP1, GABARAPL3, TNFRSF10C, SLC2A14, C8orf44, POU2AF1, CTBP2, NCF1C, FGD2, TXNIP, GPR87, TUBA4A, BCAP31, CREB3L2,
NOTCH2NLA, USP3, PHF21A, RAB31, WFS1, RCBTB2, MTMR6, ASAP1-IT1, P2RY13, KDM7A, OGDHL, FRAT1, IGF2R, DIP2A, MED13L, DENND10, ITGA9, UBXN2B, RETSAT, LMO2, IL10RB, ACOT9, IL2RB, LRRC37A3, PPP1R14B,
BCL6, GATAD2A, HAL, ACSL1, CHMP2A, VPS9D1, ANP32A, GTF2H2C, FAM106A, KIAA0513, ZNF467, PSMB10, ZNF587, PLIN3, USP18, VNN2, ASGR1, TGIF2, IDH1, CYP4F3, TBC1D31, BIRC2, SAT1, CD14, CYP2B6,
PTTG1IP, WRNIP1, ISG15, LRPAP1, DDT, CENPBD2P, PGF, ERV3-2, THSD4, SCO2, TAX1BP3, P2RY14, AGO2, SLC16A3, HERC5, PLSCR1, TUT7, ZNF544, LYN, MAP3K5, IFI16, SRY, PI3, PCDHA10, DENR,
PPFIA4, F5, S100A1, APOBEC3C, GNA15, MFF, ANXA3, UGGT1, NADSYN1, LOC100510692, SECTM1, POLR1B, ARFGAP3, STAG3L1, RASA4, C11orf71, MAST3, KCNG2, THAP4, CTNNAL1, IFI44L, FOXL2, NAIP, CADPS2, H2AC18,
MYOM2, MRPL12, CMTM6, KCNJ2, GTF2H3, SH2D3C, ZNF160, KLF10, G6PD, MAP4K4, CFLAR, ZNF516, HAUS2, NCF1, KCNJ15, WSB2, RPS26, NQO2, FRAT2, TENT5C, CTSV, PRRG4, MSI1, FAAP24, TRDV3,
SORL1, FPR1, RXFP3, TAB2, ABCD3, VEZT, KYAT3, KIRREL1, MX2, KLRD1, IFI27, BCL2A1, CLIC3, HMGB2, PODNL1, B4GALT5, ACSL4, IL12RB2, APOBEC3A, FBXW12, PGGHG, AMIGO2, NFIL3, H2AZ1, KIF20A,
FFAR2, ZNF652, MTSS2, NDUFS6, NT5C2, SHOC2, RCOR1, PLGLA, TOX, DVL1, LAP3, RRAGD, TLN1, MX1, FAM53C, FNDC3B, ABCB6, DHTKD1, GNG10, PSME2, SAA4, STAU2, HIRA, GZMH, WNT5B,
AQP9, TMEM158, TOB2, RUFY2, PSMB9, ZNF665, NEAT1, FXYD6, IFI35, NKG7, ADM, PSMB8, IGSF6, IFIT1, ATG7, DRD4, HKDC1, TGOLN2, UBE2J1, SRPK1, TCP10L, FAM131A, MST1L, JARID2, TMCO6,
IRF7, PTGS2, LMNB1, TTBK2, CASP4, ZNF358, NUPR1, CACNA2D2, ARHGAP26, LOC100507630

Down-regulated or lower (265):
RSRC2, STAB2, EDDM3B, TRMT61B, CLDND1, ARMC6, CEBPZ, RPL36A, GRM6, BACH2, MRPL4, OTUD7B, MAK16, HLA-DQA1, RPS15A, NUP93, MAN2C1, RPL30, HTR1F, PELP1, TTC19, RPL21, TUBB1, TRAT1, EIF2AK3,
SH3TC1, CYCS, MYL9, AIDA, CHRNA2, RGCC, OR7E47P, MMP12, HSPH1, TRIAP1, ZNHIT3, RBPJL, PLEKHB1, CYP11B1, SH3YL1, MISP, MTERF4, METTL16, ATAD3A, IFNW1, ITFG1, AZU1, PRB3, RPSA, SH3BP1,
UGT1A8, ANKRD46, ERVH-6, ZNF22, FLRT1, HSPB2, FLT3LG, HAPSTR1, SIAH2, CATSPERZ, IGLV@, KYAT1, BANK1, SSBP3, CPA3, ALKBH1, ZNF132, CAMP, DDX54, BCL2L13, GRINA, MIP, NOC3L, FCMR, GCNT1P1,
TBC1D4, WNT10B, MYC, GYPC, ODF2, BTAF1, EYA3, RPRD1A, HP1BP3, KRCC1, BCL7C, TAF5, PLVAP, GLOD4, SPINT3, PEBP1, PAGR1, SFXN1, TCEA2, PYCR1, MIR1244-3, EEF2KMT, CD5, YBX2, OR52A1,
GPHN, SIN3B, RPL26, COXFA4, KCNQ3, TBCE, NPHS2, COPS3, OXSM, SLC14A2, RPL35, KIF24, ARL5A, NRGN, KRTAP1-3, MED21, ASB8, THAP12, ABHD10, CD9, KLF1, EXOC5, FLRT2, MRPS33, DDX56,
RPL9, PPBP, ZNF84, HJURP, SMYD5, DCXR, RPS27, FCER1A, RPS7, RWDD1, NABP2, NOL6, SGCA, DPM2, QTRT2, CTR9, COQ8A, SNRPC, APBB1, ZNF140, H2AC11, RPS24, DNAJC15, TIMM9, TAF7,
EEIG1, ZNHIT2, ARHGEF38, KCNMA1, PHC1, SNRPB2, PSPC1, GPR183, SLC66A1, CLK1, PRKRA, OVGP1, HYAL4, IL33R, MPV17, ITGA4, YIPF5, RPS18, LYSET, SYT2, CSF3, GMCL1, PLEK2, TRAPPC2L, TAF1C,
ASNSD1, BACE1, POLR2K, RUSC1, TRMT13, TMEM254, CASP8AP2, LSM1, SETD6, TTR, HLA-DOB, TSSC4, PRKG2, CLEC2D, SIRAL2, PRR34, NRBP1, SPIB, TRAF6, TCP11L1, COMMD8, MPZ, TSPAN1, PUS3, PIGH,
PCTP, DOCK1, LCN2, RPL39, BRSK2, BCL7B, ITK, ABCA11P, PNO1, EXOSC5, ASTE1, LOC642846, NEUROD6, RPL13AP6, PLA2G2D, DEFA4, LOC202181, POLR3E, SLC22A11, TSNAXIP1, BEST2, PRB1, KANSL2, RABL3, TMEM50B,
PTS, APC2, BCAS2, CHMP7, DRP2, CEACAM8, NSUN3, GFRA4, HSPA9, EHMT1, LPAR6, PSG7, LRRN3, IFNA13, RPL3L, GNA13, DEFA3, TCTN3, GTF3C4, PAK3, MCC, RBM38, NGRN, RSL24D1, KRT75,
ESF1, RETREG1, ZNF419, LIMD2, CASR, PID1, NIPAL2, METTL18, PRB4, PRPS1, PRKCE, CDR2, HOXA1, ARMCX2, DNAJB9

Study: GSE3846
